Set: Cyclosporin A_hTERT-HPNE
Species: Homo sapiens
Database: Harmonizome dataset Tahoe Therapeutics Tahoe 100M Perturbation Atlas
Description: Cyclosporin A perturbation in hTERT-HPNE cell line (Tahoe Therapeutics)
Set type: drug perturbation
Association: gene-drug perturbation associations by differential expression of gene following drug perturbation
Measurement: gene expression by RNA-seq

Increased expression (100):
MYH9, MMP1, P4HB, STC1, HSP90B1, VEGFA, B2M, COL6A3, ADAMTS6, EEF2, ARHGAP21, CALR, JARID2, GBE1, RPS12, FAM13A, MMAB, PRRC2C, NDRG1, ANKRD11, HNRNPA1, RPL23, MYO10, HLA-B, TRIO,
PTMA, HIVEP2, KCNMA1, HUWE1, SMTN, YBX1, RPS19, PDIA3, BNIP3L, MAP4K4, G0S2, RPL3, DUSP10, PLEC, TNIP1, SRRM2, FLNA, NFE2L1, FMNL2, PDIA6, SPAG9, TAF15, ACTG1, AMPD3, PICALM,
HMGB2, PPP1R15A, MDM2, GALNT2, NAV2, NGLY1, TPM3, ABCA1, RPL37A, ASAP1, LUC7L3, AFF3, TMED9, BCAR1, RPS8, INHBA, ARHGAP22, NUP58, FNDC3A, ADM, TPM2, BHLHE40, RACK1, UBA6, RPS10,
RPS6, CTBP2, STAT3, RPS17, RPL36, STC2, APP, RPS3, HELZ, SEC61A1, WSB1, CDPF1, ZMIZ1, TMSB10, RPL11, HNRNPDL, MMP12, HSPA9, RAB8B, MSN, ZNF292, PDE8A, COPA, CARS1, KTN1

Decreased expression (100):
HSPA5 ADGRB3 COL1A1 NALF1 COL1A2 FN1 GAPDH VIM EMP1 EXT1 SPARC OXR1 PLOD2 PAPPA PDE3A LOX ROBO2 VCL FBN1 LOXL2 SERPINE1 PITPNC1 RAI14 ZEB1 TPT1
CAV1 CXCL8 TPM4 GLIS3 COL4A2 IER3 SGIP1 AHNAK COL5A2 COL3A1 ADAMTS12 TM4SF1 FRMD4A ATP13A3 LIMS1 CD44 CCND1 PRKG1 BZW1 HSP90AA1 MAML2 COL4A1 ASPH RRBP1 MON2
PPFIBP1 PDE4D EGFR ARHGAP24 GRIK5 OSMR TTC3 BBS9 TMEM263 SLIT2 VPS13B CCDC102B SIPA1L1 REV3L DIAPH2 THBS2 MAP1B ARF4 PHLDA1 RPS24 TFPI UACA POLR2A GCC2 RPL27A
SLC8A1 SRGN SUCO ARPC2 LMAN1 ATP8B1 EBF1 MBD5 RTN4 CDC50A NSD3 CDK6 GREM1 DCBLD2 CALD1 PRRC1 MAGI2 GLG1 PDSS2 FBXL17 RPS6KC1 ATM COL8A1 BLZF1 CHSY1
